ZMAT4
Homo sapiens, Harmonizome dataset CM4AI KOLF21J CRISPRi Gene Perturbation Atlas

zinc finger, matrin-type 4.  (NCBI Entrez Gene Database, 79698)

Set type: gene perturbation
Association: gene-gene perturbation associations by differential expression of gene A following perturbation of gene B
Measurement: gene expression by RNA-seq

Increased expression (212):
SYCP2, CD200R1, BSPH1, ARGFX, HES7, PCDHGA2, C3orf22, SLC52A1, ASCL5, WNT5A, CKM, KCNK7, BIN2, GRXCR1, NXPH4, MUC20, SMIM31, IL27, C17orf113, CFAP73, EXD1, GDA, CFAP119, RAD9B, KLHDC1,
COX4I2, CYP2E1, TRPV3, PRICKLE4, KLRK1, NCF1, LAPTM5, CHRND, USP26, MYBPHL, TRPV6, HCRTR1, UCN, SIX1, TMEM176A, BTLA, SLC2A2, SFXN3, GABRA4, TUBB1, GPR22, NRAP, CCNB3, RIMBP2, ECEL1,
TNIP3, HORMAD1, TNNI2, THRSP, CD160, PERM1, KCNMB1, PDILT, GUCA1B, IQCF1, BDKRB1, XKRX, TSPAN1, GATA2, ASZ1, GPR83, STARD6, SRGN, OTOR, CSP2, C8orf90, SEPTIN12, CFAP157, LORICRIN, GBP3,
ROPN1B, HBG2, SAA4, SPDYC, NXPE1, TUBA3E, CFAP99, SPMIP9, MTNR1B, COX7A1, GAGE2A, FAM3D, GAPDHS, MAG, C1QL2, KLRF1, BHLHA9, ZIC4, CXCL16, MSX2, MSX1, ANXA10, DRC8, FOXS1, WNT7A,
CD53, SLC11A1, MAP3K19, AQP7, BTNL2, EFCAB9, EDN2, SHOX2, TMEM132E, TMEM132D, KRT3, CABP7, STAB1, HS3ST6, PLA2G4E, SPRN, HELT, KLK15, MLIP, NPY2R, C1orf185, SFTA2, CNR2, KCNA2, C1orf105,
NYX, CCNI2, DCN, PGR, AGAP2, CFP, GFRAL, NT5DC4, TPPP2, ITGB2, UTS2B, NUTM2B, ALLC, ZNF556, ATOH1, ADAMTS18, KCNIP3, TMCO5A, CLNK, CLEC2B, KCNE1, OC90, ALOX15, SLC10A5, ABCA4,
RXRG, TGM7, ANGPTL6, APOA5, LGALS4, HES2, GRIN2B, LOXL4, LARP4B, INSYN2B, CASS4, AGA-DT, NOTCH2NLA, MASP2, IFI27L2, SCO2, CD70, CTNND1, VMA12, TYW3, CCDC6, FSCN3, EMP2, JOSD2, PLAGL1,
TNFSF12, SPIN1, RPP21, CUEDC2, PLA2G10, MINDY4B, ANGPTL1, BICDL2, PIP4P1, MEIS3, KBTBD7, MARCHF2, CHCHD2, NSMCE4A, GAK, RARA, AZI2, BNIP3, SND1, S100A14, PDE1B, SPINT4, DHX33, KLHDC2, SACK1H,
POMZP3, C12orf75, NUF2, RNPS1, OVOL1, RAB27B, GMFG, MEIOB, LGALS7B, MRPL48, SDC1, ZNF44

Decreased expression (86):
- LDHAL6A (lactate dehydrogenase A like 6A)
- MST1R (macrophage stimulating 1 receptor)
- ZCCHC17 (zinc finger CCHC-type containing 17)
- GOLGA6C (golgin A6 family member C)
- C11orf96 (chromosome 11 open reading frame 96)
- USH1G (USH1 protein network component sans)
- LRRTM1 (leucine rich repeat transmembrane neuronal 1)
- TNFRSF6B (TNF receptor superfamily member 6b)
- BMP8B (bone morphogenetic protein 8b)
- EBF4 (EBF transcription factor 4)
- C11orf86 (chromosome 11 open reading frame 86)
- SLC39A4 (solute carrier family 39 member 4)
- KRTAP13-4 (keratin associated protein 13-4)
- GYS2 (glycogen synthase 2)
- ZNF436 (zinc finger protein 436)
- IFIT2 (interferon induced protein with tetratricopeptide repeats 2)
- TTC22 (tetratricopeptide repeat domain 22)
- CCDC78 (coiled-coil domain containing 78)
- CFAP126 (cilia and flagella associated protein 126)
- GPR61 (G protein-coupled receptor 61)
- STX3 (syntaxin 3)
- ARMCX5-GPRASP2 (ARMCX5-GPRASP2 readthrough)
- SAMD5 (sterile alpha motif domain containing 5)
- REC114 (REC114 meiotic recombination protein)
- DRD4 (dopamine receptor D4)
- PCDHGA1 (protocadherin gamma subfamily A, 1)
- CEBPA (CCAAT enhancer binding protein alpha)
- GTF2A1L (general transcription factor IIA subunit 1 like)
- FSD1L (fibronectin type III and SPRY domain containing 1 like)
- RGL1 (ral guanine nucleotide dissociation stimulator like 1)
- AP3D1 (adaptor related protein complex 3 subunit delta 1)
- COX7A2 (cytochrome c oxidase subunit 7A2)
- ZNF385C (zinc finger protein 385C)
- GARIN2 (golgi associated RAB2 interactor family member 2)
- FNBP1 (formin binding protein 1)
- DSTYK (dual serine/threonine and tyrosine protein kinase)
- IMMP2L (inner mitochondrial membrane peptidase subunit 2)
- PLSCR4 (phospholipid scramblase 4)
- GLRA3 (glycine receptor alpha 3)
- SLC5A2 (solute carrier family 5 member 2)
- LAMA4 (laminin subunit alpha 4)
- SBNO2 (strawberry notch homolog 2)
- BCAT1 (branched chain amino acid transaminase 1)
- HDGFL2 (HDGF like 2)
- PPARGC1B (PPARG coactivator 1 beta)
- BTNL9 (butyrophilin like 9)
- CNGA4 (cyclic nucleotide gated channel subunit alpha 4)
- BST1 (bone marrow stromal cell antigen 1)
- TIMM8A (translocase of inner mitochondrial membrane 8A)
- MED12L (mediator complex subunit 12L)
- GLIS1 (GLIS family zinc finger 1)
- PYGL (glycogen phosphorylase L)
- LDHD (lactate dehydrogenase D)
- SQSTM1 (sequestosome 1)
- ZNF207 (zinc finger protein 207)
- CCDC25 (coiled-coil domain containing 25)
- BRD1 (bromodomain containing 1)
- CLBA1 (clathrin binding box of aftiphilin containing 1)
- JADE3 (jade family PHD finger 3)
- NEMF (nuclear export mediator factor)
- PANK1 (pantothenate kinase 1)
- ZMAT4 (zinc finger matrin-type 4)
- PPHLN1 (periphilin 1)
- IKZF4 (IKAROS family zinc finger 4)
- NEURL2 (neuralized E3 ubiquitin protein ligase 2)
- NDUFB9 (NADH:ubiquinone oxidoreductase subunit B9)
- DPY30 (dpy-30 histone methyltransferase complex regulatory subunit)
- HIVEP2 (HIVEP zinc finger 2)
- RPS15A (ribosomal protein S15a)
- EPS15L1 (epidermal growth factor receptor pathway substrate 15 like 1)
- HNRNPU (heterogeneous nuclear ribonucleoprotein U)
- INTS6L (integrator complex subunit 6 like)
- SH3BGRL2 (SH3 domain binding glutamate rich protein like 2)
- PGAM1 (phosphoglycerate mutase 1)
- BCL7A (BAF chromatin remodeling complex subunit BCL7A)
- B3GALT5 (beta-1,3-galactosyltransferase 5)
- SUPT5H (SPT5 homolog, DSIF elongation factor subunit)
- RBFOX3 (RNA binding fox-1 homolog 3)
- INTS1 (integrator complex subunit 1)
- TRIAP1 (TP53 regulated inhibitor of apoptosis 1)
- PDE11A (phosphodiesterase 11A)
- PIP5K1B (phosphatidylinositol-4-phosphate 5-kinase type 1 beta)
- DCP1B (decapping mRNA 1B)
- PKNOX2 (PBX/knotted 1 homeobox 2)
- C14orf39 (chromosome 14 open reading frame 39)
- TNIK (TRAF2 and NCK interacting kinase)
